# insulin-like growth factor I (IGF-1)_human_MCF-7 cells_GSE26834_ligand:138

Organism: Homo sapiens
Source: Enrichr library Ligand Perturbations from GEO
Set type: genes differentially expressed after treatment with a ligand
Resource: http://www.ncbi.nlm.nih.gov/geo/

Up-regulated or higher (343):
AARS1, ABCA12, ABHD18, ACAT2, ACOT7, ADAM15, ADGRG1, ALDOC, ANKRD11, ANP32E, APLP1, ARHGDIA, ARHGEF2, ASCL1, ASF1B, ASNS, ASPM, ATAD2, ATF3, AUNIP, AURKA, AURKB, BARD1, BIRC5, BLM,
BOP1, BORA, BRCA1, BRCA2, BRD4, BUB1B, C9orf40, CA4, CALM3, CAMK2B, CAPG, CAPN15, CARD9, CARS1, CASKIN2, CBS, CBX4, CCN5, CCNA2, CCNB1, CDC20, CDC25B, CDC42BPB, CDC42EP1, CDC45,
CDC6, CDC7, CDCA8, CDK1, CDK16, CDKN1A, CDKN3, CDT1, CEBPB, CEBPG, CENPA, CENPE, CENPM, CENPN, CENPT, CENPU, CEP55, CHAC1, CHEK1, CIT, CKB, CKS1B, CLDN1, CLGN, CLPB,
CMC2, CNOT3, CNTRL, CORO1A, CRABP1, CRABP2, DAZAP1, DCAF15, DDIT3, DDIT4, DENND1A, DEPDC1, DHCR7, DHRS11, DHRS2, DLEU2, DLGAP5, DTL, DTYMK, DUSP13B, DUSP5, DUSP6, DUSP8, DUT, E2F1,
E2F8, EFNB2, EGFL7, EGLN2, EIF4EBP1, ELSPBP1, EPHA2, ERAL1, ERCC6L, ESPL1, ETNK2, EXO1, EZH2, FABP5, FADS1, FBXO5, FERRY3, FILIP1L, FKBP5, FLNA, FOXM1, FUT1, G6PD, GADD45A, GALE,
GARS1, GBF1, GEM, GINS2, GINS4, GLRX2, GMPPB, GPSM2, GTPBP2, GUSBP15, H1-0, H1-10, H2AJ, H2AX, H2BC11, H4C15, H4C3, HELLS, HGH1, HIRIP3, HJURP, HMMR, HOMER2, HRAS, HYOU1,
IARS1, IFI27, IFRD1, IFRD2, IGSF1, INCENP, INHBE, ITGAE, JUND, KHSRP, KIF14, KIF15, KIF18A, KIF18B, KIF20A, KIF23, KIF2C, KIF4A, KIFC1, KLC2, KRT23, LAD1, LIG1, LONP1, LUM,
MAGOHB, MAP1B, MAP3K20, MAP7D1, MARS1, MAZ, MCM10, MELK, MID1IP1, MKI67, MLLT11, MMP10, MNS1, MRPS10, MTG1, MVD, MYBL1, MYBL2, MYO19, NABP2, NAV2, NCAPG, NCAPG2, NCAPH, NCS1,
NDC80, NEIL3, NEMP1, NIBAN1, NRGN, NRSN2, NUP62CL, ORC6, OSGIN1, P4HA2, PARP2, PBK, PCDH8, PCK2, PDLIM7, PDSS1, PGAP6, PGP, PHGDH, PIMREG, PKM, PKMYT1, PLAC1, PLK1, PLK4,
PNKP, POLA2, POLD1, POLE, POLQ, PPCDC, PPDPF, PPM1E, PPP3R1, PRC1, PRIM1, PRKACA, PRPF3, PRR3, PRRC2A, PSMC3IP, PSPH, PSRC1, PVR, PXN, QPRT, RABL6, RACGAP1, RAD51AP1, RASSF1,
RBM14, RBM42, RECQL4, RFC2, RFC4, RMDN3, RNF187, RPL39L, RPS6KA4, RPS6KB2, RRM2, S100A2, SARS1, SCAMP4, SCD, SEMA3B, SERPINA3, SF3A2, SHC1, SHCBP1, SHMT2, SKA1, SLC1A4, SLC1A5, SLC25A10,
SLC2A4RG, SLC3A2, SLC43A1, SLC4A2, SLC6A9, SLC7A1, SLC7A11, SLC7A5, SLCO2A1, SMA4, SMCO4, SMG5, SMG9, SMTN, SPAG1, SPAG5, SPC25, SPDL1, SPTBN2, SREBF1, SSBP3, STARD5, STIL, STRN4, SUPT6H,
SYNE3, TACC3, TEDC2, TENT5A, TEX30, TFE3, THAP9-AS1, TK1, TLN1, TMPO, TNFRSF12A, TNIK, TOP2A, TOX3, TPX2, TRAF4, TRIB3, TRIP13, TRMT2B, TROAP, TTK, TUBB3, TUBG1, UBE2C, UBE2M,
UBE2S, UCHL5, UPF3B, VAMP2, VARS1, VEGFA, VIPR1, WARS1, WDR33, WDR62, XRCC3, YARS1, YBX2, ZNF580, ZNF750, ZNHIT6, ZWINT, ZYX

Down-regulated or lower (257):
ABCC5, ABHD17B, ABHD2, ABLIM3, ACAT1, ACKR3, ADAM2, ADPRM, ALDH6A1, ANG, ANKRA2, ANKRD36B, ANXA4, AOPEP, APEX1, ARMCX1, ATG14, ATP8A1, ATP8A2, AUH, B3GNT1, BACE1, BBOF1, BCAR3, BDH2,
BIK, BLNK, BTBD8, BTD, C14orf93, CADPS2, CALCOCO1, CAV1, CCDC28A, CCN2, CCNG2, CD302, CEP68, CITED2, CLMN, COL21A1, COQ8A, CPNE3, CRBN, CRIPT, CTSF, CXCR4, CYBRD1, CYP4B1, DCAF6,
DDX43, DNAAF1, DOCK4, DRAM1, DSG2, DYNC2LI1, EAPP, EFEMP1, EFNA1, EHHADH, EIF4A2, EIF4B, ELOVL2, EOGT, ERBB4, ERMAP, EYA2, F2RL1, F8, FAM114A1, FAM117A, FAM21D, FBXL4, FBXO3, FGF13,
FMO5, FOS, FOXO1, FRAT1, FXYD3, GABPB1-IT1, GALC, GEMIN8, GLRX, GLUL, GNA14, GNS, GPR137B, GRB14, GSAP, GSTM3, GUSB, H1-2, H2AC17, H2AC18, H2AC8, H2BC4, H2BC5, H3C10, HBP1,
HCAR3, HECA, HERC6, HSD17B11, HSPBAP1, HTR2C, ICE2, IFITM1, IFT140, IGBP1, IL17RB, IL1R1, IRS2, JADE3, JHY, KANSL1L, KBTBD4, KCNJ8, KCNN2, KCTD12, KDM3A, KIF3C, KIZ, KLHL21, KLHL24,
LAMB1, LDLRAD4, LETMD1, LIMA1, LMCD1, LMO2, LTA4H, LZTFL1, MAFF, MAGED2, MANBA, MAOA, MAP3K8, MARCHF8, MATN2, MGAT4A, MME, MSMB, MT2A, MTUS1, MXI1, N4BP2L1, NAGPA, NAT1, NBEA,
NBR1, NDRG1, NEK11, NMI, NPY1R, NPY5R, NUDT2, OAT, OLFML3, OPN3, OPTN, OSBPL1A, OSER1, PAPSS2, PBX1, PCMTD2, PDE8B, PEX1, PEX11A, PEX2, PGM3, PIBF1, PIK3IP1, PLGLA, PLGLB1,
PLK2, PLSCR4, PMP22, PNRC1, PRCP, PRSS23, PSMB10, PTGER4, PTPMT1, PTPN13, RAB29, RAI2, RAMP3, RASGRP1, RBL2, RBMX, RCBTB1, RESF1, RETREG2, RFTN1, RHOBTB1, RIN2, RLN2, RNASE4, RPL31,
RRAGB, RSBN1, RTN2, RWDD2A, SACS, SATB1, SCUBE2, SELENOP, SERPINB1, SGK3, SGMS1, SH3YL1, SLC24A3, SLIT2, SMPDL3A, SNX10, SOCS2, SPATA7, SPHAR, SRD5A3, ST6GALNAC5, ST8SIA4, STARD13, STON1, SUSD6,
SYCP2, TARBP1, TBC1D9, TCEAL1, TCF7L1, TENM3, TGFBI, THNSL1, THNSL2, TMEM59, TNS3, TOM1L1, TPK1, TRAPPC6A, TRIM13, TRIM8, TSPAN12, TTC33, TYRP1, UPK1A, UTRN, VPS4B, WASHC2C, WDR19, WWP1,
XYLT1, YPEL1, YPEL5, ZFYVE26, ZNF280D, ZNF33B, ZNF350

Study: GSE26834
